Set: LJP007 HT29 24H-tanespimycin-10
Species: Homo sapiens
Database: Enrichr library LINCS L1000 Chem Pert
Set type: genes differentially expressed after treatment with a drug or compound
Resource: https://clue.io/

Up-regulated or higher (185):
HGD, FCGBP, HEXIM1, USP22, S100P, CEACAM6, MB, IGKV1-5, MLPH, ZKSCAN1, RARRES1, SLC5A3, CLCN3, BPIFA1, GLRX, GPR137B, PBXIP1, MINDY1, PRSS8, COX6C, GNE, IDH1, INSR, SIDT2, SLC44A4,
UCP2, MYB, CP, DTX4, HSD17B11, TSPAN8, GPRC5C, SERPINF1, GULP1, GSN, FN1, ERP29, RETREG1, USP3, WFDC2, QPRT, CYP2B7P, MSLN, DDIT3, PROM1, SPINT1, HERPUD1, NEFH, TUBA1A, AGR2,
SLPI, UQCRB, MICAL1, PLAC8, KCNK1, CPM, BRD8, IRS2, MXI1, PNMA8A, PAN2, DNAJC12, ABHD4, HSPA1A, SPINK1, CFTR, HLA-E, SECISBP2L, DCN, CTSL, YPEL5, SARAF, MMP10, DAZAP2, TOX3,
SGK1, CTSG, GAS1, RGS1, CAPG, CTSA, CDK19, NUCB2, GDF15, SH3BGRL, HTATIP2, DLG5, KLHL24, ALDH3A2, SQSTM1, TMEM59, BAZ2B, DEFB1, TSPAN13, FZD2, HSPB1, CASP7, GABARAPL1, STAT6, FAM13B,
AOC1, SYNE2, BTN3A2, TAX1BP1, ELF3, BDH2, SELENBP1, ATP6V0E1, HMOX1, DDX3Y, TIMP1, EPHX1, ADCY9, PPP1R15A, MXRA7, P4HA2, AFF1, SCNN1A, MAOA, NOTCH2NLA, BEX1, IGFBP2, RAB5B, IGBP1, FOXO4,
HLA-DQA1, SOX4, CALCOCO1, TARP, MAGED2, ELF1, WBP2, KLF5, LAMA3, SCPEP1, CHI3L1, PRUNE2, ATP9A, CCNG2, OBSL1, ST13, CITED2, NAV2, MUC4, CCN2, MUC5B, HP, PDZK1IP1, TMC5, MSMB,
TFF3, BAG3, NUPR1, TSPAN1, BNIP3L, GOLM1, DYNLRB1, TACC2, NEU1, CXCL13, RAB13, VWA5A, JMJD6, BIK, WSB1, SLC7A11, TBC1D8, SC5D, DNAJB2, GLUL, ARID4B, NPC2, NR4A2, UGDH, OLFM4,
SLC3A1, LCN2, SLC2A3, SULT1A1, CD55, CLEC11A, MKRN1, ERBB3, WDTC1, BASP1

Down-regulated or lower (100):
- CYTL1 (cytokine like 1)
- MYC (MYC proto-oncogene, bHLH transcription factor)
- DUSP7 (dual specificity phosphatase 7)
- FEN1 (flap structure-specific endonuclease 1)
- ATP5F1D (ATP synthase F1 subunit delta)
- NME1 (NME/NM23 nucleoside diphosphate kinase 1)
- GATA2 (GATA binding protein 2)
- FABP4 (fatty acid binding protein 4)
- SFN (stratifin)
- EXOSC4 (exosome component 4)
- PXMP2 (peroxisomal membrane protein 2)
- IER3 (immediate early response 3)
- RPP40 (ribonuclease P/MRP subunit p40)
- LPL (lipoprotein lipase)
- EIF1AX (eukaryotic translation initiation factor 1A X-linked)
- PPARG (peroxisome proliferator activated receptor gamma)
- MTHFD1 (methylenetetrahydrofolate dehydrogenase, cyclohydrolase and formyltetrahydrofolate synthetase 1)
- SPRR1B (small proline rich protein 1B)
- PDLIM1 (PDZ and LIM domain 1)
- MAN1A1 (mannosidase alpha class 1A member 1)
- GPR37 (G protein-coupled receptor 37)
- PPAT (phosphoribosyl pyrophosphate amidotransferase)
- PCNA (proliferating cell nuclear antigen)
- ITGA6 (integrin subunit alpha 6)
- MCM2 (minichromosome maintenance complex component 2)
- ELK3 (ETS transcription factor ELK3)
- GATM (glycine amidinotransferase)
- SRM (spermidine synthase)
- FAM216A (family with sequence similarity 216 member A)
- MCM6 (minichromosome maintenance complex component 6)
- MRPL15 (mitochondrial ribosomal protein L15)
- CDCA4 (cell division cycle associated 4)
- PCK1 (phosphoenolpyruvate carboxykinase 1)
- TMEM109 (transmembrane protein 109)
- GUCY1A1 (guanylate cyclase 1 soluble subunit alpha 1)
- ID1 (inhibitor of DNA binding 1)
- SCGB2A2 (secretoglobin family 2A member 2)
- GINS2 (GINS complex subunit 2)
- NXT1 (nuclear transport factor 2 like export factor 1)
- ANXA1 (annexin A1)
- PUS7 (pseudouridine synthase 7)
- UBE2E3 (ubiquitin conjugating enzyme E2 E3)
- EREG (epiregulin)
- AK4 (adenylate kinase 4)
- DKK1 (dickkopf Wnt signaling pathway inhibitor 1)
- RRS1 (regulator of ribosome synthesis 1)
- FABP5 (fatty acid binding protein 5)
- CD34 (CD34 molecule)
- DKC1 (dyskerin pseudouridine synthase 1)
- CRIP2 (cysteine rich protein 2)
- DTL (denticleless E3 ubiquitin protein ligase adapter)
- DUSP6 (dual specificity phosphatase 6)
- DLC1 (DLC1 Rho GTPase activating protein)
- CXCL14 (C-X-C motif chemokine ligand 14)
- FAS (Fas cell surface death receptor)
- ADM (adrenomedullin)
- MRTO4 (MRT4 homolog, ribosome maturation factor)
- PMM2 (phosphomannomutase 2)
- ITGB1BP1 (integrin subunit beta 1 binding protein 1)
- SHC1 (SHC adaptor protein 1)
- MGLL (monoglyceride lipase)
- TFRC (transferrin receptor)
- EMP1 (epithelial membrane protein 1)
- AGPAT5 (1-acylglycerol-3-phosphate O-acyltransferase 5)
- HK1 (hexokinase 1)
- HBB (hemoglobin subunit beta)
- MRPL3 (mitochondrial ribosomal protein L3)
- MELK (maternal embryonic leucine zipper kinase)
- F12 (coagulation factor XII)
- EZH2 (enhancer of zeste 2 polycomb repressive complex 2 subunit)
- NAMPT (nicotinamide phosphoribosyltransferase)
- PAICS (phosphoribosylaminoimidazole carboxylase and phosphoribosylaminoimidazolesuccinocarboxamide synthase)
- POSTN (periostin)
- CCDC85B (coiled-coil domain containing 85B)
- NOLC1 (nucleolar and coiled-body phosphoprotein 1)
- POLE2 (DNA polymerase epsilon 2, accessory subunit)
- IL17RB (interleukin 17 receptor B)
- BCAT1 (branched chain amino acid transaminase 1)
- TYMS (thymidylate synthetase)
- FRZB (frizzled related protein)
- IFRD2 (interferon related developmental regulator 2)
- GART (phosphoribosylglycinamide formyltransferase, phosphoribosylglycinamide synthetase, phosphoribosylaminoimidazole synthetase)
- TNFRSF12A (TNF receptor superfamily member 12A)
- MCM4 (minichromosome maintenance complex component 4)
- TSPAN4 (tetraspanin 4)
- TMX1 (thioredoxin related transmembrane protein 1)
- SMYD2 (SET and MYND domain containing 2)
- HOPX (HOP homeobox)
- BOP1 (BOP1 ribosomal biogenesis factor)
- GINS1 (GINS complex subunit 1)
- ATAD2 (ATPase family AAA domain containing 2)
- ARHGDIA (Rho GDP dissociation inhibitor alpha)
- UNG (uracil DNA glycosylase)
- GRWD1 (glutamate rich WD repeat containing 1)
- PPIF (peptidylprolyl isomerase F)
- RIOX2 (ribosomal oxygenase 2)
- PRKCH (protein kinase C eta)
- SFRP1 (secreted frizzled related protein 1)
- CD36 (CD36 molecule (CD36 blood group))
- MRPL35 (mitochondrial ribosomal protein L35)
